tinidazole-3430
Homo sapiens, Harmonizome dataset CMAP Signatures of Differentially Expressed Genes for Small Molecules

Set type: small molecule perturbation
Association: gene-small molecule associations by differential expression of gene following small molecule perturbation
Measurement: gene expression by microarray

Increased expression (99):
RPS4Y1, ZNF500, JUNB, OSGIN2, RPL10, ACTG2, FANCA, LINC00260, GNAT2, YIPF2, PTPN21, VAMP2, SEMA4F, FLOT2, ANGPTL2, PI4K2A, GLRX3, GCNT2, KITLG, OTUB2, ADM, YPEL1, GAL, MERTK, ASAP1-IT1,
IGFALS, LEPR, SLC4A4, RPL23AP32, CCDC85B, SULT1B1, GM2A, MARK4, GPD2, RSPH14, AKT2, LMNB1, QPCTL, ZBTB7A, NYNRIN, RNF6, SNAPC3, USP20, SLC7A2, TAF6L, ACVR1B, SGSM3, TAF1C, EMID1, PLA2G6,
PLAUR, KCNJ3, SOCS6, CD58, IQCE, TBC1D22A, TM4SF1, ORC5, FSCN1, CDADC1, HDAC5, GREB1, UTP18, S100A6, IQCK, ARID1A, SWAP70, SENP3, KCNS1, NOL10, PDE3B, AJAP1, SCD5, METTL16, NTRK2,
TIMELESS, ZFP36L2, FRS2, MAP3K12, KLHL25, RABGAP1, ADAP1, GSDMB, ADAM22, FLJ42627, NGLY1, E2F4, HLA-J, H2AX, BTRC, DIMT1, ZNF444, SLC7A1, WSCD1, MEFV, CRYBB2P1, UPP1, HLA-C, LAT2

Decreased expression (99):
ANKFY1 ARHGAP10 ARHGEF16 ARSB ATF7IP2 ATP8B2 AUNIP B9D2 BAK1 BBS10 BCL2L2 BCL9 BFSP1 CARS2 CCDC9 CEP131 CEP170B CEP97 CLCN2 CLSPN DCAF13 DHX35 EDEM1 EPB41L5 ERCC5
ERMAP EXO5 FAM169A FAM30A FAM50B FBXW12 GMEB1 GMIP GPRASP1 H2BC11 HGSNAT IFT81 IMPACT IRF9 JADE3 KCNN4 KRT13 LAMB1 LINC00339 LMCD1 LRCH1 LRRC49 MAFB MAPK12 MGC12488
MT1H MUL1 N4BP3 NDE1 NDRG1 NR2C2 NRGN P3H1 PAQR4 PARG PKN1 PLEKHB1 PLEKHG6 PPP1R3C PROCR RAD51B RASAL1 RFTN1 RNF123 RPAP1 RRAGB SH2B3 SIRT2 SLC20A2 SLC25A23
SLC2A6 SLC35E3 SLC44A1 SLC9A1 SMPD2 SPATA2L SRD5A3 STAG3L1 STX17 SYT17 TMEM183A TMPRSS3 TRAF2 TRIM5 URGCP VEGFC VPS39 XYLT2 ZNF451 ZNF532 ZNF574 ZNF652 ZNF862 ZSCAN26
